Organism: Homo sapiens
Source: Harmonizome dataset CM4AI KOLF21J CRISPRi Gene Perturbation Atlas
Set type: gene perturbation
Association: gene-gene perturbation associations by differential expression of gene A following perturbation of gene B
Measurement: gene expression by RNA-seq

Increased expression (216):
ZFP57, POPDC2, PRTN3, ODAD1, MRLN, HTR1B, ZGLP1, POLR3E, CSTL1, SH2D7, LGSN, C20orf144, DLK2, SLC6A1, IRX4, TEX46, C3orf80, CNGB1, C8orf74, COL20A1, TBC1D26, STRC, CIMAP1D, DMBX1, XPNPEP2,
TXNDC8, SPINK1, PDE6C, IL22RA1, LRRD1, ADGRE1, CEMP1, WDR87, MS4A6E, OSGIN1, CSNK2A3, HLA-DPA1, TSHZ1, LGALS2, CRYGA, MUC22, OCSTAMP, TTLL8, SIGLECL1, CXCL2, UNC45B, TCAF2, XCL1, OLIG1, PAX3,
PCDHGB3, RIMBP2, NMUR2, SLC22A10, ZNF99, PKD2L1, SPRR2A, GBP6, TLE7, MATCAP2, CLXN, RTL5, WDR97, CATSPERZ, ARMH2, TMEM238L, ZNF593OS, LOC124904411, C8orf90, DEFB109B, ADAMTSL4-AS2, SPATA31H1, FOXN4, ASB5, ATP13A5,
NKX2-1, DMP1, CALCA, EZHIP, IL4, C6orf118, PIWIL1, PGLYRP2, MTMR11, OOSP1, FRK, CSAG2, TBX10, CYB5D2, MYEOV, BDKRB2, LOC124901449, TCF21, IL11, TMEM86A, GRAPL, MSLN, CLCNKB, PSMA8, PTPN22,
PRR35, ALLC, PROP1, IFNE, TTC36, MLC1, FUT6, EPO, PMP2, FOXP2, KCNK3, ZBP1, GBA3, CXCR4, C11orf16, DBX2, MAB21L3, ODF1, STMND1, TECRL, ARL13A, SCNN1B, SERPINB5, PSD2, CFB,
SERPINB2, KCNA7, OR5A1, MGP, SYT5, GBX2, LRRN4, FGF9, FGF7, DNAJC22, LMAN1L, SLC25A34, ZC3H11B, SIGLEC16, ANGPTL5, IL33, NR5A1, OR4M2, STOML3, MYOZ2, PRH2, CYP2D6, C22orf31, SLC34A2, NTM,
TERF2, GRIK1, CERS5, TRMT2B, MCM5, FBLN5, RBMS1, USP42, LEFTY1, C3orf70, SEMA3C, KIF13B, PA2G4, C14orf93, FAIM2, MISP3, ITPR1, MATR3, ZNF562, SYNJ2, CENPM, TMEM245, SMC1A, ATF2, MEOX2,
OTOA, LPA, PCDH11X, SYVN1, UBALD2, NTNG2, C4orf36, DGKK, DORIP1, ANKS3, FBL, MORC2, TRIM24, BPNT2, MTHFD1, DPYSL5, ZFAND5, C14orf39, SLC25A17, IPO11, CELA2B, GMPR2, SLCO1A2, GNRH1, OR1F1,
ODAD4, FREM1, TMEM52, DDX47, PCDHGA12, OR2A14, TMEM184A, SPATS1, P2RX1, SLC38A8, SLC25A32, LAMC1, POU2F3, ATG9B, ELAVL2, EXOSC8

Decreased expression (113):
- LOC124902694 (uncharacterized LOC124902694)
- DISP2 (dispatched RND transporter family member 2)
- MYRIP (myosin VIIA and Rab interacting protein)
- MCC (MCC regulator of Wnt signaling pathway)
- INPP1 (inositol polyphosphate-1-phosphatase)
- RPL27A (ribosomal protein L27a)
- BRD10 (bromodomain containing 10)
- ULK4 (unc-51 like kinase 4)
- COMMD6 (COMM domain containing 6)
- PGF (placental growth factor)
- SIKE1 (suppressor of IKBKE 1)
- NBPF14 (NBPF member 14)
- PRPF40A (pre-mRNA processing factor 40A)
- GPR22 (G protein-coupled receptor 22)
- RPA4 (replication protein A4)
- GNG8 (G protein subunit gamma 8)
- PRSS51 (serine protease 51)
- ACKR3 (atypical chemokine receptor 3)
- VTCN1 (V-set domain containing T cell activation inhibitor 1)
- PNLIPRP2 (pancreatic lipase related protein 2 (gene/pseudogene))
- FCGR2A (Fc gamma receptor IIa)
- PITX2 (paired like homeodomain 2)
- CHRNB2 (cholinergic receptor nicotinic beta 2 subunit)
- CYP27B1 (cytochrome P450 family 27 subfamily B member 1)
- TLE6 (TLE family member 6, subcortical maternal complex member)
- CCDC38 (coiled-coil domain containing 38)
- RBM46 (RNA binding motif protein 46)
- NHLH1 (nescient helix-loop-helix 1)
- UBE2U (ubiquitin conjugating enzyme E2 U)
- MSX2 (msh homeobox 2)
- FLRT3 (fibronectin leucine rich transmembrane protein 3)
- AKNAD1 (AKNA domain containing 1)
- KIF1C-AS1 (KIF1C antisense RNA 1)
- OAZ3 (ornithine decarboxylase antizyme 3)
- MOS (MOS proto-oncogene, serine/threonine kinase)
- KLF6 (KLF transcription factor 6)
- C10orf105 (chromosome 10 open reading frame 105)
- ADCY4 (adenylate cyclase 4)
- TTC22 (tetratricopeptide repeat domain 22)
- CFAP61 (cilia and flagella associated protein 61)
- F3 (coagulation factor III, tissue factor)
- STK31 (serine/threonine kinase 31)
- TBC1D9B (TBC1 domain family member 9B)
- PSMB4 (proteasome 20S subunit beta 4)
- TTC14 (tetratricopeptide repeat domain 14)
- MARCHF3 (membrane associated ring-CH-type finger 3)
- NDUFB8 (NADH:ubiquinone oxidoreductase subunit B8)
- DDX52 (DExD-box helicase 52)
- CCDC28A (coiled-coil domain containing 28A)
- PTCH1 (patched 1)
- CSRP1 (cysteine and glycine rich protein 1)
- WFDC13 (WAP four-disulfide core domain 13)
- GIPR (gastric inhibitory polypeptide receptor)
- DUS1L (dihydrouridine synthase 1 like)
- VWA5B1 (von Willebrand factor A domain containing 5B1)
- PRPS1 (phosphoribosyl pyrophosphate synthetase 1)
- SOX15 (SRY-box transcription factor 15)
- PTER (phosphotriesterase related)
- METAP2 (methionyl aminopeptidase 2)
- TNFRSF13C (TNF receptor superfamily member 13C)
- ADAP1 (ArfGAP with dual PH domains 1)
- PKHD1L1 (PKHD1 like 1)
- COX5B (cytochrome c oxidase subunit 5B)
- PEX7 (peroxisomal biogenesis factor 7)
- PSMD6 (proteasome 26S subunit, non-ATPase 6)
- RPAP2 (RNA polymerase II associated protein 2)
- NCAPH2 (non-SMC condensin II complex subunit H2)
- HINT1 (histidine triad nucleotide binding protein 1)
- RPLP0 (ribosomal protein lateral stalk subunit P0)
- CEBPG (CCAAT enhancer binding protein gamma)
- USE1 (unconventional SNARE in the ER 1)
- KLHL5 (kelch like family member 5)
- RANGRF (RAN guanine nucleotide release factor)
- VENTX (VENT homeobox)
- DHX57 (DExH-box helicase 57)
- WDR35 (WD repeat domain 35)
- CFL2 (cofilin 2)
- MARCHF4 (membrane associated ring-CH-type finger 4)
- GPR155 (G protein-coupled receptor 155)
- PHACTR4 (phosphatase and actin regulator 4)
- SLC5A8 (solute carrier family 5 member 8)
- GAPDHS (glyceraldehyde-3-phosphate dehydrogenase, spermatogenic)
- DHCR7 (7-dehydrocholesterol reductase)
- GET3 (guided entry of tail-anchored proteins factor 3, ATPase)
- ATP8A2 (ATPase phospholipid transporting 8A2)
- NRTN (neurturin)
- TIMM17A (translocase of inner mitochondrial membrane 17A)
- GOLGA3 (golgin A3)
- GABRP (gamma-aminobutyric acid type A receptor subunit pi)
- C1QTNF3 (C1q and TNF related 3)
- POLR2M (RNA polymerase II subunit M)
- CCR5AS (CCR5 antisense RNA)
- MYO9A (myosin IXA)
- SNRPA1 (small nuclear ribonucleoprotein polypeptide A')
- KPNA5 (karyopherin subunit alpha 5)
- HTR1E (5-hydroxytryptamine receptor 1E)
- CCDC178 (coiled-coil domain containing 178)
- CRHR2 (corticotropin releasing hormone receptor 2)
- MOB2 (MOB kinase activator 2)
- MAGOHB (mago homolog B, exon junction complex subunit)
- WDR26 (WD repeat domain 26)
- TRAPPC14 (trafficking protein particle complex subunit 14)
- PSMB3 (proteasome 20S subunit beta 3)
- SLC52A3 (solute carrier family 52 member 3)
- DDX19B (DEAD-box helicase 19B)
- SETD6 (SET domain containing 6, protein lysine methyltransferase)
- PARP4 (poly(ADP-ribose) polymerase family member 4)
- MIF (macrophage migration inhibitory factor)
- ZNF513 (zinc finger protein 513)
- AGPAT3 (1-acylglycerol-3-phosphate O-acyltransferase 3)
- RABAC1 (Rab acceptor 1)
- ANAPC16 (anaphase promoting complex subunit 16)
- RPSA2 (ribosomal protein SA 2)

Gene set: CISD3
CDGSH iron sulfur domain 3. CISD3 is a member of the CDGSH domain-containing family, which may play a role in regulating electron transport and oxidative phosphorylation (Wiley et al., 2007 [PubMed 17376863]).[supplied by OMIM, Apr 2008] (NCBI Entrez Gene Database, 284106)
